# BRAF OVEREXPRESSION HUMAN GSE46801 SAMPLE 1951

Organism: Homo sapiens
Source: KEA3, kinase perturbations GEO library
Content: genes that change after a single kinase is perturbed (GEO study)

Genes (212):
ABCB5 ACP5 ACSF2 ADAM23 AMOTL2 ANLN APOBEC3B ARHGAP11A ARHGAP42 AS3MT ASPM B3GALNT1 BCHE BIRC5 BLM BRIP1 BUB1 BUB1B C10orf90 C4orf54 CA14 CABLES1 CAP2 CARD16 CASP1
CCDC171 CCL18 CCNA2 CCNB1 CCNE2 CD302 CD36 CD83 CDC7 CDCA2 CDCA3 CDCA5 CDCA7 CDCA7L CDCA8 CDH1 CDK1 CDKN3 CENPA CENPE CENPF CENPU CENPW CEP55 CFAP61
CFHR1 CRISPLD1 CTSH CTSK DACT1 DCT DENND2A DEPDC1 DEPDC1B DEPDC7 DHFR DIAPH3 DIPK1C DLGAP5 DOK5 DPP4 DTL EFHD1 EHHADH ENPP2 EPR1 ESRP1 EXO1 FAM111B FAM149A
FAM174B FANCB FCRLA FOXM1 GALM GALNT3 GINS1 GRK3 GYG2 H1-1 H3C11 HAGLR HES6 HJURP HMMR HMMR-AS1 HSPA2 HTR2B IGSF11 IL17D IP6K3 ITGA4 ITM2A KCNJ13 KCNJ5-AS1
KIF11 KIF14 KIF15 KIF18A KIF18B KIF20A KIF4A KIT KNL1 KRTAP19-1 LINC00518 LINC00589 LINC01116 LMNB1 LNP1 LOC100505498 LOC100505912 LOC100506267 LOC100507424 LOC101929450 LOC283454 LOC729680 LRRC2 LRRN4CL MAD2L1
MAL MAL2 MBOAT1 MCM10 MCM2 MELK MITF MKI67 MND1 MOB3B MTUS1 NCAPG NCAPG2 NCAPH NDC80 NEIL3 NEK2 NEURL1B NPM2 NRG3 NUF2 NUSAP1 OSBPL1A PAG1 PAQR8
PBK PCLAF PDLIM1 PIK3C2B PIMREG PIR PLA1A PLK4 PLSCR4 PLXNC1 PRC1 PRDM7 PRKAG2-AS1 PRKCB PTGFRN RAB33A RAD51AP1 RHOBTB1 RHOJ RRM2 SACK1D SEMA6D SGCD SGO2 SHCBP1
SLC16A10 SLC45A2 SLCO4A1-AS1 SNX10 SPAG5 SPC24 SPC25 SPIN4 ST6GALNAC3 SUSD5 SYK TACC3 TAF4B TCEAL7 TCF19 TEX41 TLR3 TMEM132D TMEM255A TMSB15A TNFSF12 TNS1 TOP2A TPX2 TRAM1L1
TRIM6 TRIP13 TRPM1 TTK UBE2C UBE2T WFDC1 WIPF3 ZC3HAV1L ZNF280B ZNF367 ZNF704
